Set: NSC-632839
Species: Homo sapiens
Database: Enrichr library LINCS L1000 Chem Pert Consensus Sigs
Set type: genes differentially expressed after treatment with a drug or compound
Resource: https://maayanlab.cloud/sigcom-lincs/#/Download

Up-regulated or higher (244):
ABCC1, ABCC4, ABHD3, ABHD4, ADGRG2, ADM, AHSA1, AKR1B10, AKR1C1, AKR1C2, AKR1C3, ALDH3A1, AMACR, ANXA2, AQP3, ARC, ARID4B, ASNS, ATF3, ATF4, ATP6V1G1, BAG3, BAMBI, BCAS2, BEX3,
BLVRB, BMP7, BTG1, CACYBP, CBR3, CCT2, CD163, CDKN1A, CEACAM6, CHAC1, CHIC2, CHORDC1, CKS2, CLU, COL2A1, COXFA4L2, CRISP3, CRYAB, CSRP2, CTH, CXCL8, DDIT3, DDIT4, DENND1B, DKK1,
DNAJA1, DNAJB1, DNAJB2, DNAJB4, DNAJB6, DNAJB9, DNAJC2, DSG3, EIF5, EMC3, FAM13B, FAM53C, FASTKD5, FKBP4, FN1, FOSL1, FOXD1, FTH1, FXR1, G6PD, GABARAPL1, GABPB1, GADD45A, GADD45B, GAREM1,
GCLC, GCLM, GEM, GLA, GLRX3, GULP1, HBB, HBD, HERPUD1, HMGCS1, HMOX1, HPSE, HSP90AA1, HSP90AB1, HSPA1A, HSPA1L, HSPA2, HSPA4L, HSPA5, HSPA6, HSPA8, HSPB1, HSPB8, HSPD1, HSPE1,
HSPH1, HTATIP2, ID1, ID3, IER5, IFRD1, IL10RA, IL1R2, IL6R, INHBE, ISG20, JMJD6, JUN, KCTD5, KDM3A, KEAP1, KIAA0232, KLHL21, KRT6A, LBH, LCP1, LEF1, LHFPL2, LIMS1, LRIF1,
LSG1, MAFB, MAOA, MAP1LC3B, ME1, MED6, MFAP3L, MICB, MLLT11, MRPL18, MS4A6A, MSMB, MSRB1, MSX1, MT1M, MTHFD2, MXI1, NAA16, NKX3-1, NPL, NQO1, NQO2, NRCAM, NUP50, NXF1,
NXT2, ODC1, OSER1, OSGIN1, P3H2, P4HA2, PEA15, PELI1, PGD, PIR, PLAA, PLIN2, PMAIP1, POPDC3, PPM1A, PPP1R15A, PPP1R3C, PRDX1, PSAP, PSMA3, PSMD1, PSMD12, PSMD14, PTGES3, RAB5IF,
RAD23B, RAE1, RGS2, RHCG, RIT1, RLF, RNF114, RPAP3, RSRC2, S100P, SAR1A, SERPINH1, SFTPA2, SH3BGR, SLC30A1, SLC31A1, SLC3A2, SLC7A11, SLC7A7, SMOX, SNX3, SOD1, SPAG9, SPR, SPRR3,
SQSTM1, ST13, STC2, STIP1, STK17A, SUCO, TALDO1, TBPL1, TBX3, TCEAL9, TCP1, TDP2, TENT5A, TEX10, TGFBI, TMEM268, TMSB15A, TRIB1, TRIB3, TRIM16, TUBB2A, TUBB2B, TUBD1, TUFT1, TUT7,
TXN, TXNL4B, TXNRD1, UBB, UCHL1, UFD1, UGDH, UPF2, UPF3B, WNT5A, XBP1, XPOT, YPEL5, ZBTB11, ZC3HAV1, ZNF140, ZNF274, ZNF394, ZNF473

Down-regulated or lower (248):
EXOSC7, BTBD3, ICMT, NIPSNAP2, MCUB, KCNJ16, TUBG1, IPO5, SLC25A11, LGALS4, HOOK2, PTGS2, IFITM2, PLAT, CAMK2N1, BHLHE41, GALE, SCAMP1, NT5E, ALDOB, NID2, HGSNAT, CCDC85B, PLAU, MOGS,
DNAAF5, CHN2, SPON1, ITGA3, LGALS3BP, FST, RARRES1, HMG20B, NFKBIA, IMPDH2, ALB, PXDN, EPS8L2, MUC16, HACL2, ACTN4, GBP1, E2F5, ZBED2, KRT7, PCK1, DUSP4, PCCA, TCF3, MST1,
BHLHE40, CPNE1, CUTA, CDC25B, TGFB1I1, THBS2, CRIP2, GAS1, DALRD3, CAPG, CXADR, CCNA2, SOX4, ADARB1, G0S2, LMNB2, MYRF, PDE1A, ACP6, HMGN4, CALD1, SUV39H1, TIMM9, ARL4C, CLDN3,
FXYD5, TKTL1, AKR7A3, CCNF, SLC38A10, TMPRSS3, PEBP1, IER3, STUB1, SDC1, CCND1, CIB1, PORCN, DSP, MAMLD1, ERBB2, GPM6A, NAV2, NDN, SDC4, NPRL2, FEZ1, APEH, LGALS1, LUM,
ZNF580, DPYSL3, AGRN, EHF, IFITM1, THY1, GREM1, TPCN1, VTCN1, ADO, PLK1, COG2, CYBA, LRIG1, PDLIM3, ZNF451, NUAK1, IGFBP4, DHRS1, IL1A, NTM, ARHGDIB, MXRA7, TMEM43, AKAP1,
DPM3, NUP85, FARP1, SEC23A, ARHGAP29, PAXIP1, C3, LAMB1, COMP, NDUFS7, FAM3C, FUCA1, RTL8C, SCNN1A, SOX9, DEPTOR, CLIC3, FLNB, EREG, NPY1R, ABHD14A, PLN, LIPG, TFPI2, DHCR24,
ST6GALNAC5, GPD1L, DYRK4, MCTP2, TSPAN4, GPX1, TIMM13, SST, LPCAT4, GINS1, AREG, TNS3, HLF, SULF1, PNMA2, OXLD1, IRS1, CDC20, S100A8, CPS1, AKR7A2, MCM4, APOLD1, ACSF2, COASY,
VSNL1, INHBA, TFF1, GPRC5B, TAPBP, TMEM231, ZNF226, UGT2B28, ZFP36L2, TRPC1, PBX1, NPM3, NEK2, TIPARP, TYMS, DUOX2, FAM107A, CCND2, CIRBP, MFAP5, MYO5C, KYAT3, ERLIN2, ELF3, CCL20,
DVL1, YIF1A, CILP, MRPL57, ARMCX2, EHD2, PEG10, PLEKHJ1, PTGIS, HNRNPL, PLPP2, PLSCR4, ACADM, TMEM223, ATP5F1D, TOP2A, IFITM3, SPRY1, DIP2C, MXRA5, REG1A, PCNA, SPARC, SCD5, FAP,
GSTM3, CAD, AHNAK2, PLIN1, DGLUCY, MAGEF1, PODXL, SEPHS1, CDCA4, PEX11B, ERBB3, GOLGA8A, TJP3, RAB40B, ITGB4, PDE8B, HSD17B8, SFRP1, MMD, POSTN, B4GAT1, AURKB, OLFM4
